# AB-73-ZX03_0.01uM

Organism: Homo sapiens
Source: Harmonizome dataset NIBR DRUG-seq U2OS MoA Box Gene Expression Profiles
Set type: drug perturbation
Association: gene-drug perturbation associations by differential expression of gene following drug perturbation
Measurement: gene expression by RNA-seq

Dose=0.01uM, N-[(1R,3R)-3-[2-(3-chlorophenyl)ethynyl]-3-hydroxycyclohexyl]pyridine-3-carboxamide, mgluR5 Antagonists targeting GRM5 (Novartis, 66869370)

Increased expression (15):
RPL23, HSPB1, FAU, SNRPD2, LSM7, CD63, NDUFS5, RPS9, COX7C, PGP, ANXA2, DBI, NDUFA6, DNAJC8, RPL28

Decreased expression (10):
ELMO2 GRIPAP1 CABLES2 FKBP14 PKM CEBPB MCM7 TLN1 VPS72 GDF15

Link: https://pubchem.ncbi.nlm.nih.gov/compound/66869370
